Organism: Homo sapiens
Source: Enrichr library LINCS L1000 Chem Pert
Set type: genes differentially expressed after treatment with a drug or compound
Resource: https://clue.io/

Up-regulated or higher (31):
AKIRIN2-AS1, AKR1A1, ARID1A, CALU, CEP104, CEP72, DTNA, DUSP6, EPB41L1, FAH, HAVCR1, ITPR1, KCNJ12, LRPAP1, MAP2K2, MBNL1, MEIS3P1, MT1G, MTMR7, NBR1, NCR3, NOX4, OSM, PATJ, PDIA5,
PLEKHH3, PLIN3, SPICE1, TCP11L1, WASHC3, ZNF783

Down-regulated or lower (49):
CALM1, RARB, NR2F6, GHITM, RAI14, BRD4, HGF, ZNF83, PNLIPRP2, EHMT1, CEP83, ZNF862, MAGOHB, ASS1, ST3GAL6, ASAP3, GP2, ZNF821, ATXN7L1, BLCAP, APOC4, C6orf62, PMPCA, FXYD5, CEACAM5,
AIPL1, ALOX5AP, NPBWR2, BBX, ELK4, PMP22, CACNB1, JAKMIP2, TMCO1, ABHD2, BFAR, BUB1, CCL5, BICD2, ADRB3, NUMA1, GMNN, ITGB3, ADGRB3, BCL10, DYNC2LI1, EPS8, BCR, PAK4

Gene set: CPC018 ASC 24H-probucol-10.0
